# Terazosin-657 mg/kg in Water-Rat-Heart-3d

Organism: Rattus norvegicus
Source: Enrichr library DrugMatrix
Set type: genes differentially expressed in rat or human cells and tissues after a compound
Resource: https://ntp.niehs.nih.gov/drugmatrix/

Up-regulated or higher (307):
Uqcrh, Lhfpl6, Chpt1, Atp6v1f, Rpl6, Gda, Ccn3, Btf3, LOC100125365, Pnpla2, Cebpd, Bag3, Fmc1, Rps8, Adi1, Atf3, Rpsa, Sfrp2, Txndc12, Obscn, Lmcd1, Efr3a, Ndufa5, Cert1, Plaat3,
Ankrd13c, Ldaf1, Atp5f1c, Lyve1, Nomo1, C1qb, Atp5po, Pitrm1, Lrpprc, Kdelr2, Eif4ebp1, Tmed9, Urod, Stard10, Myh11, Cbfb, Decr1, Slc4a1ap, Tpm1, Alkbh3, Rab5if, Tubb4b, Ywhae, Dsp, Hnrnpm,
Ivns1abp, Glul, Trappc2, Khdc4, Atp1b1, Qki, Tmed2, Kdelr1, Usp18, Dnajc8, Sdf4, Hdip1, C1qa, Snrpel1, Actn2, Eif3h, Exosc4, Ubr5, Tmem50a, Cox8b, Dkk3, Ccn2, Rps7-ps20, Wbp1l, Ndufaf3,
Rps11, Ckm, Txn1, Cpt1b, Rpl35a, Cdipt, Phb2, Hnrnpk, Baz1b, Nop53, Sesn1, Xirp1, Sub1, Serping1, Hadh, Fyttd1, Rnf7, Tsc22d3, Atp5pb, Aldh6a1, Ilk, Rps3a, Park7, Hadhb, Dcxr,
Aoc3, Rpl10, Cs, Srsf11, Mpst, Zc3h15-ps3, Sulf2, Prkar1a, Prodh1, Pacc1, Spop, Trak1, Fgl2, Slc25a3, Tfrc, Ccdc47, Kpna3, Fundc1, Csrp1, Cops2, Acot13, Trim35, Trappc13, Mtarc2, Vegfa,
Glod5, Atp5f1a, Dennd5a, Tob2, Ppp2ca, Acly, Uqcrc2, Ndufs6, Fahd2a, Nptn, Chchd3, Pgam1, Fgf9, Rnase4, Hspa8, Nek7, Arl6ip5, Rpl32, Tagln, Prkag2, Oas1k, Use1, Ece1, Serbp1, Arl8b,
Lsm14a, Ndfip1, Osbpl9, Gpcpd1, Nap1l4, Htra3, Hmgn3, Poglut3, Mdh2, Afg3l2, Esd, Tm9sf2, Hmgn1, Cav1, Golm1, Dusp11, Ppfibp1, Bckdhb, Mrps23, Fam162a, Smarcd3, Dhrs7c, Tmod1, Apoe, Per1,
Nek9, Rps17, Ptcd3, Etfb, LOC120101643, Dab2ip, Rps5, Vdac2, Mfn2, Ccng1, Ap2m1, Atp5mf, Flna, Ltap1, Ldhb, Sult1a1, Rps19, Bzw2, Slc7a6, Ifrd1, Cd63, Tarbp2, Bola1, Cox5a, Enc1,
Rpl12, Nrbp2, Cidea, Bfar, Pttg1ip, Eef2, Vmp1, Dgat2, Psma2, Fth1, Rnasek, Arid2, Sorbs1, Npm1, Ywhah, Ccdc141, Ak3, Adora3, Hbs1l, Abra, As3mt, Pdlim3, Psme2, Lypla1, Hspe1,
Mxd4, Habp4, Ndufb7, Lgals3, Tcp1, Timm10, Rnaset2, Cnot10, Ifngr1, Ctnnal1, Gstp1, Gtf2h5, Clu, Alas1, Adsl, Ldhal1, Luc7l2, Mtx2, Eif2b4, Pdlim1, Pfdn2, Vwf, Fam111a, Rreb1, Cav3,
Pccb, Arl2bp, Ybx3, Tceal9, Id1, Ndufv2, Mrpl17, Tgoln2, Tnni3, Slc25a30, Usp14, Mgp, Cox6a2, Ankrd10, Spsb1, Scn7a, Eif5b-ps1, Rps6, Rbpms, Stt3b, Psmd2, Coq3, Mrpl18, Wsb2, Anxa1,
Son, Akt2, Csrp3, Tmem150a, Tmem65, Atp2b1, Irf7, Fkbp5, Dstn, Cr1l, Gpx3, Rpl10a, Rsl1d1, Rack1, Gclm, Eln, Ptgr1, Tspan3, Ppp1cb, Cnn1, Nnt, LOC100910558, Nupr1, Nme2, Tfam,
Kank1, Rpl23, Sln, Ptp4a3, Rps15, Hmgb1, Tcp11l2

Down-regulated or lower (293):
Abtb2, Acads, Acta1, Adam10, Adam15, Adprhl1, Adprs, Adra1b, Agl, Akr1b1, Akt1, Alpk3, Ankrd9, Apln, Apoo, Araf, Atp5f1d, Atp5mc1, Atp5mc2, Atp5mc3, Atp6v1c1, Babam2, Bach1, Banf1, Bckdk,
Bles03, Bmal1, Bpnt1, Brd2, Bsg, Btg2, Bzw1, C13h1orf115, C17h6orf62-ps1, C20h6orf136, Ca14, Calm3, Canx, Capn15, Card19, Casq2, Cavin3, Ccnd2, Ccni, Cd1d1, Cd36, Cd74, Chst10, Ciapin1, Cisd1,
Ckap5, Clcn1, Clic2, Clpx, Clybl, Coa5, Col4a1, Col4a5, Col5a1, Col6a3, Cops9, Coq10a, Cox10, Cox7b, Crat, Cryab, Csde1, Cspg4, Cstb, Ctdsp1, Cul3, Cxxc5, Cycs, Dapk1, Ddi2,
Ddit4l, Ddx6, Dhrs11, Dlc1, Dnpep, Doc2g, Dpp7, Dram2, Dusp2, Dusp3, Dusp7, Echs1, Eef1b2, Eef1g, Efnb3, Egln1, Egln3, Eif4a1, Esam, Ets1, Faap24, Fam174a, Fbxw5, Fcf1, Fech,
Fh, Fhl2, Fkbp1a, Fos, Furin, G0s2, Gadd45a, Gdi2, Ghdc, Gja1, Gnb1, Gpc1, Guk1, Hacd1, Hcfc1r1, Hhatl, Hmga2, Hmgb2, Hopx, Hrc, Hspa5, Hspb6, Ibsp, Igfbp5, Il2rg,
Inha, Iqsec2, Isg20l1, Itga7, Itm2c, Ivd, Kansl2, Kansl3, Kcna2, Kcnk3, Kmt2b, Lage3, Lamp1, Lamtor1, Ldha, Lman1, LOC690109, Ltbp4, Lypla2, Macrod1, Mag, Map1a, Marcks, Marcksl1, Mbd3,
Mgat3, Mims1, Mlip, Mllt6, Mpc1, Mrfap1, Mrpl28, Mrps24, Mrps25, Mrps30, Mrps5, Mrps9, Mtch2, Myadm, Myl3, Napa, Ndufa10l1, Ndufa3, Ndufaf8, Ndufb10, Ndufb11, Ndufb5, Ndufb8, Ndufs2, Ndufs7,
Nedd4, Nid2, Nipsnap1, Nlgn2, Nptxr, Nrep, P4hb, Pabir1, Pacsin3, Pcsk6, Pcsk7, Pecr, Penk, Perp, Pfdn1, Pgap6, Pgk1, Phldb1, Phospho1, Pip5k1c, Pitpnb, Pkdcc, Pkig, Pklr, Pla2g5,
Plat, Plec, Pln, Plpp3, Plxnd1, Pmm2, Pmvk, Popdc2, Ppa1, Ppp1r18, Ppp1r3c, Ppp2r1b, Ppp4r3a, Prc1, Prcc, Prdx2, Prpf6, Psmb3, Psmd13, Puf60, Rab11b, Rab11fip5, Rai14, Rbpms2, Rere,
Rgs5, Rhoc, Rnpep, Rpl39, Rps20, Rrad, Rrp7a, RT1-Da, Rtl8a, S100a1, S100a16, Samm50, Scn4a, Sdhb, Sdhd, Selenop, Selenow, Sert1, Slc25a4, Slc35f5, Slc38a2, Slc6a18, Smad5, Smpd1, Sms,
Smyd2, Sod1, Sorbs2, Spink8, Sptbn1, Stmn1, Suclg1, Dst, Tagln2, Tcea3, Tcf4, Tent4b, Thada, Timm17a, Tjp1, Tmem134, Tmem147, Tmem14c, Tmem256, Tmem38a, Tnfsf12, Tpm4, Trak2, Trim72, Triobp,
Trnt1, Tsc22d1, Tsc22d4, Tuba1b, Tubb5, Tyrobp, Ube2b, Ucp2, Ugp2, Uqcc1, Uqcc2, Vdac3, Vegfb, Wdr12, Ybx1, Ywhag, Zeb1, Zfand6
